Set: BE-17-CS60_0.01uM
Species: Homo sapiens
Database: Harmonizome dataset NIBR DRUG-seq U2OS MoA Box Gene Expression Profiles
Description: Dose=0.01uM, Tanespimycin, CHK1 Expression Inhibitors;Inhibitors of Signal Transduction Pathways;Heat Shock Protein 90 (hsp90) Inhibitors targeting HSP90AA1 (Novartis, 6505803)
Link: https://pubchem.ncbi.nlm.nih.gov/compound/6505803
Set type: drug perturbation
Association: gene-drug perturbation associations by differential expression of gene following drug perturbation
Measurement: gene expression by RNA-seq

Increased expression (1):
DMD
